Organism: Homo sapiens
Source: Enrichr library L1000 Kinase and GPCR Perturbations
Set type: genes differentially expressed after knockdown, knockout, mutation or overexpression of the named gene
Resource: https://clue.io/

Up-regulated or higher (300):
PCDHGA3, TRMU, PREB, GFOD2, BEST2, C19orf73, ALX3, CPE, DCLRE1B, PPIAL4A, MAU2, TRAPPC2L, GCKR, PSORS1C1, DOT1L, L3MBTL1, TUB, RLN2, HTR4, SSTR3, GYPE, LINC01558, INPP4A, FOXG1, NMBR,
ITPKA, DIS3, NR4A1, ARMCX4, GPR137, BMP5, RNF185, CTAGE11P, FLJ20712, SSH3, PRKCG, BTC, MLL4, CHST5, TRBV10-2, RSBN1, ZNF79, POM121L2, MAPK8IP2, MTRF1, DUSP9, GNRH1, PROP1, NDUFV2, PCDHGA1,
PCDHGA11, IQSEC2, RFPL1S, P2RX6, LOC100134713, H2AC4, MAP3K11, POP7, IBSP, EPS8L1, SRD5A1, LY6G6C, GFI1B, HPS6, PLXNB3, REX1BD, FAM186A, AIPL1, PKNOX1, PECAM1, CCR3, CCL1, KLHL23, GPR21, ZNF668,
NCOA1, FOXH1, IGHV5-78, STXBP5L, ITGAM, PCGF3, MXD3, HIGD1B, CDC14A, IGF2R, CCNP, LOC100130354, MED25, LTB4R2, TRIP11, ZNF214, ANKRA2, ERN1, GDAP1, APC2, TRPM1, MAPK14, CXCR5, VRTN, NEU3,
DRICH1, SLC22A13, MASP1, EXOC3, ANGPT2, KCNJ5, REM1, OCEL1, RPS3A, TFEC, RHO, TAF6L, TPO, FBXW10B, ARHGEF11, CACNA1E, JAK3, CFAP43, CROCCP3, H4C2, CSF1, LCOR, PDZD7, TAF1, ARSD,
CCKAR, LOC100130741, RGS6, GAS8-AS1, PVT1, ZNF614, TXNRD2, DIPK2B, IFNA6, COQ8B, LOC100288594, SPRYD7, TP73, EFNB1, VAC14, CLDN5, VGLL1, DGCR5, GPLD1, PRDM10, SLC38A3, RAB9BP1, SNAI1, TNFSF18, JPH2,
HRH2, NIPAL2, LOC57399, THAP3, BRME1, MED31, PCDHB17P, DELE1, TTYH1, FEZF2, OR2W1, TXNRD1, BARX1, TAS2R9, ATP7A, ZBTB22, SLC38A7, SPAM1, CRYZL1, MPPED1, ADRA1B, CSF3, BTK, TEF, BIN2,
ZNF749, FAM153A, TRIM27, WIF1, LRRC41, RPE65, NABP1, CIDEA, PKD2L2, LOC400084, ZNF613, CADPS, A4GNT, PDGFD, GPR68, P2RX2, PAFAH2, SOX13, CCDC40, COL6A1, NR2E3, MUC2, FLJ13224, DUX4L8, AGAP2,
ZNF407, ENTREP2, DHODH, RNASEL, PCDHB6, NF1, LOC100294145, ESS2, OR3A2, PRDM14, KRT83, SAMD4B, CPN2, PDCD2, ZCCHC2, SLC7A4, FAM163A, DAXX, VAV2, OR7A10, SRD5A3, LLPH, LRRC37BP1, HR44, ZNF711,
FBXO4, RAB20, PCDHA10, GEMIN7, CYP4F11, CNGB1, RBBP9, MC5R, LOXL3, GAB1, CAMKV, LATS1, AQP1, SIGLEC8, ZNF556, TBX5, OR2F1, SIRT4, TBR1, EVI5, GABRA3, ARHGEF15, GPR176, SMG7-AS1, MC2R,
OSBPL7, ZNF446, SMAP1, C22orf46P, FAM8A1, ARHGEF7, ARHGEF16, HHIPL2, DRP2, MORN1, CATR1, KRT8, SLC22A7, CDKN2AIP, TONSL, MAGOH, CFAP74, EML2, LIN37, PDE1C, KIF25, SLC6A9, BLZF1, PIK3C3, SLC52A1,
NXPH3, TRPV6, PCDHA2, VPS4B, VAMP5, CHRNA4, CACNA1B, LOC729164, MKRN7P, OSGIN2, TYMP, CDK13, WRNIP1, ANO2, DHX34, RARG, HRG, ADAM5, MLLT3, CDC14B, NUS1P3, SCAND2P, TRIM23, RNASEH2B, SPSB3

Down-regulated or lower (300):
ABCA3, ABCE1, ACTG1, ADAM19, ADGRE5, ADNP2, AGA, AGFG2, AKAP6, AMH, ANKRD10, ANP32A, ANP32B, ANXA7, AP2A2, APBB1, ARFGAP2, ARHGAP11A, ARHGAP19, ARHGEF1, ATP6V0A2, ATP6V0A4, ATP7B, ATR, AURKA,
BCOR, BIN3, BIRC5, BLMH, BORCS6, C2orf42, CA10, CCT7, CD58, CD6, CDC20, CDKN2A, CENPA, CENPB, CENPN, CHAD, CHAF1B, CLCNKB, CLPB, COPS3, COQ3, COQ7, CORO7, COX11, CSNK1G2,
CUL2, CWF19L1, CXCL3, CYFIP2, DCAF11, DGKD, DHX8, DLGAP5, DUT, EDIL3, EGOT, EMC7, EPX, EXOSC2, EXOSC9, FANCI, FBXO11, FBXO24, FGF2, FLJ11710, FNDC8, FSHR, FUBP3, FUS, FXYD2,
GDF15, GEMIN4, GGA2, GGT1, GLUD2, GNAT1, GPATCH3, GPN1, GRM7, GTSE1, GYS2, H2AC14, HAS2, HAUS5, HAVCR1, HGH1, HIF1AN, HNRNPL, HNRNPUL2, HOXC8, HRAS, HS3ST1, HSD17B11, HSPA8, HSPA9,
IFNGR2, IHH, IL2, IL36G, IPO5, IRGC, ITGA10, ITGAE, IZUMO4, JPT2, KAT5, KCNMA1, KDM3B, KDM4A, KDM5B, KIAA0586, KIF14, KIF20B, KLF8, KLHL20, KPNA2, KRABD4, LEMD3, LINC00342, LMF2,
LOC388796, LOC399491, LRRC15, LRRC36, LRRC61, LSM3, LYVE1, MACROH2A2, MALT1, MAP3K4, MCM5, METAP1, METTL1, METTL13, MICU1, MIF, MIS18A, MLEC, MORC4, MPHOSPH9, MRPS34, MSH6, MVB12B, MYO6, NAGLU,
NCAPG2, NCOA3, NDUFA9, NFE2L1, NIN, NIPSNAP1, NISCH, NIT2, NMD3, NME1, NOC3L, NOS1AP, NPM1, NPR3, NUP155, NUP205, NUP50, ODF1, OGFOD2, ORC2, OSBPL10, P2RY10, PAN2, PARP6, PARPBP,
PCBD1, PCGF2, PDS5A, PEX13, PHF7, PIGQ, PIWIL2, PLA2G3, PLA2G4A, PLAGL2, PLK4, PLOD1, PNMA2, POLG, POLR2F, POLR2L, POLR3D, POLR3F, PPIA, PPRC1, PRAMEF11, PRMT1, PSG1, PSMA3, PSMB5,
PSMD12, PSME2, PTPRG, PUF60, QRICH1, RAB11FIP5, RAB22A, RAB3B, RAB5C, RABGGTB, RALGAPA1, RBM14, RFC2, RGN, RNF126, RNPS1, ROS1, RPA1, RPIA, RPL26, RPL32, RPL4, RPN1, RPN2, RPP14,
RPS12, RPS19, RRM1, RRP15, RXYLT1, S100A1, S100A4, SAA3P, SACS, SAFB, SBNO1, SET, SF3A1, SGPL1, SIRT1, SLC16A5, SLC36A1, SLC37A4, SLC4A1AP, SLK, SMC2, SMR3A, SMYD5, SPAG5, SPAG9,
SPDL1, SPG21, SPP2, SQSTM1, SRP19, SRSF1, STIL, SUV39H1, SVEP1, SVIL, SYMPK, SYNGR3, TADA3, TAF15, TCP1, TEAD4, TIAL1, TM9SF3, TMEM222, TMX1, TOLLIP, TOR1AIP1, TP53TG5, TRAIP, TRAP1,
TRAT1, TRIP10, TSPO2, TSSC4, TUBA1C, U2AF1, UAP1L1, UBOX5, UNG, USP7, UTP20, VWA7, WAPL, WDR1, WSB2, XKR8, XPO4, YTHDC2, ZDHHC13, ZMYND8, ZNF217, ZNF337, ZNF532, ZNF783, ZXDC

Set: GPR126 knockdown 96h A549
